Organism: Homo sapiens
Source: Enrichr library LINCS L1000 Chem Pert
Set type: genes differentially expressed after treatment with a drug or compound
Resource: https://clue.io/

Up-regulated or higher (55):
CCNH, BCAN, POLR1HASP, GRM4, CA14, ASRGL1, ZNRF4, SH3BP5, RAE1, CTSS, DYNC2LI1, COMMD4, ERLIN1, ZNF839, SNCA, XBP1, ZP2, ZNF93, COQ8A, DRD2, DYNLL1, LDB3, MAIP1, CYLD, GREM2,
THAP11, CBLB, BTN2A2, NFIB, CACYBP, HADHB, GOLPH3L, ZNF84, CDHR1, ANK1, NUPR1, IFNA2, C2CD5, ZPBP, CAPZB, BCR, HNRNPL, CYP3A43, BRCA2, GZMA, AMDHD2, ASGR2, ATP6V0C, RASA1, ARMC9,
AIMP2, TRIM13, FTSJ1, FKBP4, CCL11

Down-regulated or lower (53):
AKAP13, ALOX5AP, ANKRD2, APMAP, ASAP3, ASCL1, ASPN, B3GNT3, BBS7, BRCA2, BRD3OS, CCND2, CDC14B, CDK13, CGA, COPS7B, COPS8, DCAF11, DIDO1, DTNA, DUSP3, EMX1, ENOPH1, ENPP1, FZR1,
GNG5, HAVCR1, HHEX, HLA-DRA, IFT74, IL17RC, INF2, INHBE, KRT16, LAMA3, LSM14A, MCTP1, MRPL24, NAV2, NOS3, NPAS1, NRIP3, NRSN2, NRTN, PREPL, SNTB2, TMEM230, WWC2, ZSWIM1, ZWILCH,
ZWINT, ZXDB, ZXDC

Set: CPC007 A549 24H-psh 008-10.0
